Organism: Homo sapiens
Source: Harmonizome dataset Tahoe Therapeutics Tahoe 100M Perturbation Atlas
Set type: drug perturbation
Association: gene-drug perturbation associations by differential expression of gene following drug perturbation
Measurement: gene expression by RNA-seq

Increased expression (100):
TXNRD1 NDRG1 FNDC3B HSP90AA1 DSCAM HSPH1 GOLGA4 FAM13A KMT2E HSP90B1 NEDD4L ERO1A PLEC MGAT5 RC3H1 ACSL3 SRRM2 TENT5A PLAUR GRB10 FXR1 GPHN HNRNPA2B1 NBAS MYO5B
RPL13A WDFY2 PPP1R15A ZNF292 TBL1XR1 HNRNPU PPP6R3 ELOF1 KDM6A SNX25 BBX SHB IGFBP5 MTDH RNF149 PTGES3 TNKS RPN1 HELZ ADAM9 EXT1 HSPA1A LRBA EIF3H FAT1
CEMIP CLTC ARHGEF12 SND1 RPL37A PMAIP1 VMP1 HSP90AB1 SLC38A2 TRIO ENO1 MON2 TMEM263 ANO6 RYBP MED13L SCAF11 MTUS1 ADNP CSDE1 KDM3A P4HB SNTB1 VCL IQGAP1
MARCHF6 UBE2D3 YWHAZ RAB2A HNRNPC PPARD HILPDA PLOD2 NABP1 RAP1B SPAG9 SLC5A3 ACTN4 RBM39 AHNAK RPL26 RIOK3 PRRC2C MSI2 PAPOLA DNAJB1 PIAS1 SLC2A3 HOOK2 XPO1

Decreased expression (100):
- KRT17 (keratin 17)
- ATOSA (atos homolog A)
- ATP2C2 (ATPase secretory pathway Ca2+ transporting 2)
- PDE4D (phosphodiesterase 4D)
- GBE1 (1,4-alpha-glucan branching enzyme 1)
- ITGA2 (integrin subunit alpha 2)
- MUC16 (mucin 16, cell surface associated)
- TMSB10 (thymosin beta 10)
- MMAB (metabolism of cobalamin associated B)
- IGF2 (insulin like growth factor 2)
- LMO7 (LIM domain 7)
- ACTG1 (actin gamma 1)
- LAMB3 (laminin subunit beta 3)
- F3 (coagulation factor III, tissue factor)
- SAMD4A (sterile alpha motif domain containing 4A)
- TBC1D8 (TBC1 domain family member 8)
- ADAMTS6 (ADAM metallopeptidase with thrombospondin type 1 motif 6)
- VIM (vimentin)
- EIF1 (eukaryotic translation initiation factor 1)
- FLNB (filamin B)
- BTG1 (BTG anti-proliferation factor 1)
- CDK13 (cyclin dependent kinase 13)
- SLMAP (sarcolemma associated protein)
- QKI (QKI, KH domain containing RNA binding)
- BACE2 (beta-secretase 2)
- ASH1L (ASH1 like histone lysine methyltransferase)
- AKAP13 (A-kinase anchoring protein 13)
- SVIL (supervillin)
- RND3 (Rho family GTPase 3)
- RBCK1 (RANBP2-type and C3HC4-type zinc finger containing 1)
- CPEB4 (cytoplasmic polyadenylation element binding protein 4)
- ARHGEF4 (Rho guanine nucleotide exchange factor 4)
- MYO9A (myosin IXA)
- PSD3 (pleckstrin and Sec7 domain containing 3)
- ESYT2 (extended synaptotagmin 2)
- PARD6B (par-6 family cell polarity regulator beta)
- GPCPD1 (glycerophosphocholine phosphodiesterase 1)
- PABPC1 (poly(A) binding protein cytoplasmic 1)
- LPP (LIM domain containing preferred translocation partner in lipoma)
- SLC7A2 (solute carrier family 7 member 2)
- HECTD1 (HECT domain E3 ubiquitin protein ligase 1)
- STC1 (stanniocalcin 1)
- BMAL2 (basic helix-loop-helix ARNT like 2)
- SEMA3C (semaphorin 3C)
- CDH13 (cadherin 13)
- TCF7L2 (transcription factor 7 like 2)
- PITPNC1 (phosphatidylinositol transfer protein cytoplasmic 1)
- PPP3CA (protein phosphatase 3 catalytic subunit alpha)
- STRN3 (striatin 3)
- OFD1 (OFD1 centriole and centriolar satellite protein)
- LRRFIP1 (LRR binding FLII interacting protein 1)
- UBE2R2 (ubiquitin conjugating enzyme E2 R2)
- SON (SON DNA and RNA binding protein)
- S100A11 (S100 calcium binding protein A11)
- BIRC6 (baculoviral IAP repeat containing 6)
- DOCK4 (dedicator of cytokinesis 4)
- MAP7 (microtubule associated protein 7)
- ASCC3 (activating signal cointegrator 1 complex subunit 3)
- RPL37 (ribosomal protein L37)
- SERPINE1 (serpin family E member 1)
- IFIT2 (interferon induced protein with tetratricopeptide repeats 2)
- BZW1 (basic leucine zipper and W2 domains 1)
- CMIP (c-Maf inducing protein)
- RAB10 (RAB10, member RAS oncogene family)
- ATP2B1 (ATPase plasma membrane Ca2+ transporting 1)
- OSMR (oncostatin M receptor)
- N4BP2L2 (NEDD4 binding protein 2 like 2)
- LGALS3 (galectin 3)
- NR3C1 (nuclear receptor subfamily 3 group C member 1)
- CRIM1 (cysteine rich transmembrane BMP regulator 1)
- ARB2A (ARB2 cotranscriptional regulator A)
- RBPJ (recombination signal binding protein for immunoglobulin kappa J region)
- S100A9 (S100 calcium binding protein A9)
- PTEN (phosphatase and tensin homolog)
- HLA-B (major histocompatibility complex, class I, B)
- PMEPA1 (prostate transmembrane protein, androgen induced 1)
- MRPS6 (mitochondrial ribosomal protein S6)
- POTEF (POTE ankyrin domain family member F)
- PARP4 (poly(ADP-ribose) polymerase family member 4)
- B2M (beta-2-microglobulin)
- ZBTB20 (zinc finger and BTB domain containing 20)
- PKM (pyruvate kinase M1/2)
- HERC4 (HECT and RLD domain containing E3 ubiquitin protein ligase 4)
- ANKIB1 (ankyrin repeat and IBR domain containing 1)
- MACC1 (MET transcriptional regulator MACC1)
- CHD1 (chromodomain helicase DNA binding protein 1)
- RPL31 (ribosomal protein L31)
- JARID2 (jumonji and AT-rich interaction domain containing 2)
- CA12 (carbonic anhydrase 12)
- KANSL1 (KAT8 regulatory NSL complex subunit 1)
- MAML3 (mastermind like transcriptional coactivator 3)
- APBB2 (amyloid beta precursor protein binding family B member 2)
- SLC38A1 (solute carrier family 38 member 1)
- CD44 (CD44 molecule (IN blood group))
- RALA (RAS like proto-oncogene A)
- CEACAM5 (CEA cell adhesion molecule 5)
- GLIS3 (GLIS family zinc finger 3)
- SPINT1 (serine peptidase inhibitor, Kunitz type 1)
- DST (dystonin)
- GIGYF2 (GRB10 interacting GYF protein 2)

Gene set: ERK5-IN-2_NCI-H2122
ERK5-IN-2 perturbation in NCI-H2122 cell line (Tahoe Therapeutics)
